TBC1D3L
Homo sapiens, CM4AI KOLF21J CRISPRi Gene Perturbation Atlas, Harmonizome

Up-regulated genes (271):
NPTXR, NIN, TMPRSS7, MAP4K1, HAS1, SMPD1, DYDC1, RIN1, DGCR2, CCNB3, EBF3, CHRM1, NHSL3, LRRK2, TENT5D, BMP8A, MAGEB16, TMEM200C, GBX1, CCDC88A, CHRND, TPSD1, ARMC12, UTP3, DMBX1,
CDON, DOK2, LDB3, ABI3, PNPLA1, NOTCH2NLB, ITK, GAS2L2, HMGCLL1, IGIP, SUGP1, MAFK, NHLH2, MYEOV, MSANTD3, PRND, GOLGA8N, MYCT1, TDRD12, ZNF805, TPM4, MYH7B, SLC6A13, PSMA8, DEGS1,
CRYGB, PCDHA3, PTGER4, DSG1, MUC6, KLHL1, DMRT3, RIPOR1, CITED1, ASGR2, SMCO3, SCN2A, MUSTN1, ABCA10, PTCH1, C11orf91, ANXA2R, ACOT8, TEX11, SEL1L2, PRRG4, SPINK4, ZNF436, PPEF2, POPDC2,
KCNRG, TMEM121, EOMES, RBBP8NL, KISS1, FAM162B, ASB17, MROH7, PNLIPRP1, ELMO3, IL1A, MRLN, ACKR1, XCL1, PAK3, AVP, CAPN11, SPATA9, ARPC1A, TUBGCP5, LCNL1, NCAM1, RNF14, IL19, BAIAP3,
TROAP, CD22, PTPRD, BCS1L, RCSD1, SPATA22, CCNT1, APOBEC4, SLC52A1, ZAP70, CELF6, C19orf67, TUBA4B, KLK6, F11, GPAT2, ASPA, PELI3, PADI1, OR5AN1, CATSPERQ, MGAM, DDC, SMPD3, NDUFAF5,
BHMT, MLANA, RASA4B, DIRAS3, LAIR1, HUS1B, KCNG2, KCNK7, UCKL1, ELFN2, GPR26, TTC14, EXOC3L4, FNDC9, ZC2HC1B, PSTPIP2, ENGASE, MSX2, IFNL4, BGN, VSTM2L, ENTPD8, SPARCL1, RNASE6, TMEM272,
TMPPE, LDHAL6B, ADGRG3, LMOD3, ADIPOR1, OTOGL, ATP6V0A1, TGIF1, ARAF, APOB, NCR3LG1, SCT, SPDYE11, SLC31A2, PABPC1L2A, TRIM7, DOP1B, ZNF804A, SLC38A3, GDPD4, SMIM10L2A, IK, IRGM, RHEX, LHX2,
SCYL1, EMILIN3, CRYBA4, CLEC17A, PSD4, FBXO40, YY2, ZCWPW1, FAM153A, CHRDL2, SCN10A, GDF9, LRRC24, TNMD, PLEK2, MEIS1, FCRLB, TUNAR, S1PR1, HSF2, SMIM31, IER5L, CXADR, KNG1, KYAT1,
PIP4P2, COL15A1, UNC5CL, MTMR11, RND2, C2orf68, LUZP4, TMEM119, CRYBB1, SLC7A9, LOC122539214, CFAP65, CHST9, TWIST1, TBC1D21, CFAP44, ADAMTSL5, MFAP3L, OLIG2, GAGE10, TRPC5OS, CCDC178, TAS1R1, LEP, PCDHGC5,
GPRASP3, USP37, COL20A1, FOXI2, KCNS1, C17orf113, APLN, RPA4, OR10AG1, MAP3K19, PIK3R6, UPK3A, GPRC5A, H2AC7, POPDC1, BSPRY, NTN3, C6orf58, APH1B, NPC1L1, EPHA5, PKDREJ, CXCR2, CROCC2, CCDC85B,
DNAH2, TRIM44, C1QTNF7, MAPK11, MMP1, ZC3H7B, STK26, TTC7A, PNLIPRP2, PMS1, TLR7, ANXA9, MAPK8IP2, KCNE1, ASCL2, DCAF12L1, SLC51B, PLA2G4C, LGALS4, PDSS2, TINCR
